# ajmaline

Organism: Homo sapiens
Source: DSigDB
Evidence: expression signature from Connectivity Map microarrays

Down in HL60 cells (496):
ACTN1 LEPROTL1 NT5M RBM4B PEDS1 SLIRP LIMS1 SGSM2 MAP3K7 MED28 POP5 ZDHHC4 VDAC1 CSF2RA WDR18 TMEM208 EDF1 DYNC1H1 MCM2 MYL6B FRYL NUP93 WDR1 ZNF518A SNRNP70
THOP1 SNORD107 SUPT7L MFNG CAPNS1 MRPS22 ARMCX5 MACROH2A1 RAB9A ANXA4 SEC31A TPD52 CAD IDH3B NAV3 GDE1 RANBP6 TRIM13 NBAS GGT2P NFE2L1 CDC16 PRTN3 FABP5 HMGN3
ANGEL2 ADM TBC1D5 CDK8 SNRPN CCDC51 TENT5A IMPA2 GGTLC2 DIAPH2 SLX1B-SULT1A4 AURKB BPTF GABARAPL1 TPM4 LRP8 PCK2 DCAF8 ADORA2B VPS28 NT5DC2 OIP5 CD14 COX7C HINT1
GOLGA7 PIGG CSE1L SLC9A6 ENG NFU1 NR2C1 ADNP2 BATF3 PSMB10 TBPL1 STAU1 CUL4A TAF9 REX1BD EIF5A PFKP NUTF2 ACYP1 PRKCD PINK1 METTL1 MMUT NUP88 RALBP1
CTH GTF2H5 ARPC4 TRAPPC14 PGLS ANAPC5 RHOT1 RAB2A UCHL3 TMEM97 CTDP1 TRIM27 SLX1A-SULT1A3 KANK2 NOMO2 SNURF NDUFV2 GJA9 MTPAP RECK WIPI2 TTC3P1 GORASP2 UBE2Q1 U2SURP
SPHAR TXNDC15 RIT1 ZNF544 PSME3 PPP2CA GOSR1 BAG5 NDUFA8 SNX4 ELOVL1 UBQLN2 ZNF22 MARK3 RSRC2 HNRNPA3 DNAJC8 RCHY1 LPIN1 GTF3C2 SULT1A4 KMT2A H1-2 C11orf24 AP2A2
BLVRA ELAVL1 WARS2 UBE2S CTR9 CTBS SCO2 SMARCA4 MRPS28 SMAD7 LUC7L2 NDUFS7 KAT5 RBM10 DARS1 NAT10 PDXK NDUFS8 PRDX4 FN1 FAM13B COCH RNASEH1 CCDC47 CSNK1D
TRIM28 MRPL34 CIRBP LCMT1 NOMO3 TGOLN2 PAK2 IMMT USP7 PARL ARIH1 CA2 PAIP1 UBE2I DDX19A HTATIP2 RAE1 TIMM13 CYC1 GPSM2 SRRM1 BRD4 NELFE H3-3A TMEM80
RNF34 ZC3H4 PUDP PSMA7 CLINT1 MED21 HSBP1 RBM41 COQ10B NQO2 PPP1R7 P4HTM RABGAP1L RING1 RAD23A SYNCRIP ALMS1 TCFL5 THAP12 SF1 ENDOG ALCAM GLRX3 GNL3L CHFR
RAB4A POLR2J OSER1 UPF2 GNB5 ERCC1 SPEN PIGT SRP54 STUB1 FMC1-LUC7L2 ATP5F1D USP1 NUDC DERA HIRA METTL3 DGUOK MRPS2 DDX19B DALRD3 HSPA4 ESYT1 ING3 RCOR1
MRPL35 LOC101060373 FIS1 SNX6 GUSBP3 STK24 C1orf50 SPAG5 GTSE1 PCCB ETHE1 GJA9-MYCBP KXD1 DPM3 DPH3P1 ZNF143 TMEM243 FYN LYN UBE2V1 LDLR ZNF430 PQBP1 GUSBP9 SARS1
PSIP1 RFC5 CPSF6 PRPF3 TMEM147 PRDX2 BBLN LITAF PPIH HNMT JAK1 ATP6V1C1 RFXANK UBE2J1 RABEP2 MAP3K4 UTP11 DENND1C MAFF NOMO1 EIF1AX TNPO1 PEDS1-UBE2V1 GSTP1 SRSF7
AFG2B SNRNP25 TECR FBXO9 PRPF8 HELZ EIF4E2 UTP25 GGT1 WASF2 AKAP17A MTF2 HMG20B RYBP TOR3A ENSA COA3 NDC1 TRIM44 CSAD BOLA2 DHX16 LYRM4 LIPT1 LOC100653061
INTS7 ORC5 CUEDC2 ZNHIT3 BTAF1 NDUFS1 SRRM2 CTNNAL1 ZMYND8 VPS54 PRIM2 DCP1A MRPS12 POLR2L PSMB9 CCDC22 RNF111 S100A6 PNPLA6 PIK3CB YBX3 KIF11 C8orf33 PLXNB2 SMAD2
TERF1 TRAPPC4 DPF2 PTBP1 NAA16 HNRNPUL1 GLG1 NXF1 CCNE2 DYRK1A MRPS31 LGALS8 RNF24 NGDN BRD2 SRSF4 IMP4 SF3A1 SPTAN1 MTO1 PRAME KLHDC2 STOML2 ELANE MIR4691
GART MTRR SAMM50 ADNP DR1 MYCBP SART3 PSMD2 ANKRD17 CHMP2B SMARCA2 ACADVL TIMCC ACO2 PURA TGDS PWARSN TMEM248 IFITM2 POLR2K MYDGF TST NDUFA10 TRAF3IP3 TRRAP
SLC35A5 EMC3 NAGA OGFOD3 PCNX1 KATNA1 NUP98 RRAGD PWP2 MCFD2 SH3BGRL3 BLTP2 ZC3H13 MRPL16 IPO7 TFB2M EIF2D ZDHHC6 CREG1 UBAP2 DDX17 EZR UTP14A ZNF706 LMNA
NME4 TMX4 MAPRE1 NDUFA13 FBXW2 SULT1A3 MRPS17 CEP63 EIF2AK3 MALT1 AZU1 ZC3H11A IPO13 UXT SYK PRPS1 GABARAPL3 SCRIB TBCB AHCYL1 TIMP1 MIR1236 SSRP1 PDK1 SERTAD2
NFATC3 NEK4 PRSS53 UQCRQ CFAP20 UFSP2 ELK3 TTC3 ICE1 PPP1R2 TMEM126B DIMT1 PSMB8 LOC441155 CHI3L1 RASSF2 CREB3L2 CDKN3 UTP14C AURKAIP1 CDC20 DCTD EFCAB11 FAR2 CEP192
DHX30 NCOR1 PWP1 CLPX DNPH1 NUP62 POLR2H CIAO2B MAU2 EIF4G3 PPIE EIF2S1 EXOSC10 RREB1 MIR4745 TAF5 DDX39A CDC6 CTBP1 DEDD CHMP4A

Up in HL60 cells (294):
CCKBR, DRD2, CSF1, MYH14, RHO, ATP8B2, PDLIM4, SOX15, SPTAN1, DUX4L4, RRAD, KCNK10, DUX3, LTBP4, DOK4, CTAG2, ZNF385D, PCP4, PDE10A, SCT, MAF, STAB2, PIP4K2C, ZNF444, DOHH,
DBP, CEMP1, AVPR2, KCNF1, HOXC4, PMS2P5, CGB7, BAHD1, ALDOAP2, CRYGEP, NKX2-1, PKLR, C2orf72, SS18, RGS14, NUPR1, TCF3, DUX4L6, FGF17, SPAG8, CSHL1, CC2D1A, PRB3, CFAP410, NR2F1,
IGLV3-19, SLC1A7, AEBP1, DUX4L8, CACNA1F, DUX4L7, KRT24, ALDOB, HIC2, TTLL5, ITPR3, DLX2, CHD5, GLP1R, CDH8, RGS6, DNAJC4, NNMT, ZNF205, CGB3, SOCS3, RAB2A, ZMYND10, ESR1, KIAA0485,
INSR, SIT1, ALOX5, MIR22, PRH2, LDLRAD4, CPM, DUX4L3, GIT1, PARVB, POM121, SNCAIP, TRO, C1orf105, ANK1, WNT2, APC2, KIR2DL2, MBP, ADAMTS13, MEG3, RANBP1, SYT17, TMPRSS4, CD6,
SPATA2L, HAMP, CYP2D6, CREBZF, MUC5AC, COPZ2, EXD3, PRH1-PRR4, PTGDR2, EPN2, IBSP, LOC79999, HS1BP3, SLPI, PTCRA, KIF1C, ZDHHC11, GOLGA8A, SLAMF7, KCNJ6, VAV2, PRH1, FGFR2, SCNN1A, PVR,
ITGB4, TUT1, CACNB1, TPSAB1, CD79B, MIR22HG, RASA3, KCNQ1DN, LOC100507630, MRTFA, PHF7, MTARC2, PRB1, ADORA1, MORN1, DGCR6L, SLC8A2, CACNA2D2, COX6B1P3, CALD1, MIR9-1HG, VRTN, HLA-DPA1, APOBEC3F, CIRSR,
LZTS1, AMDHD2, PDGFRA, ARTN, HTR1F, SLC52A1, REST, TTC38, AKR1C4, HEY1, BMPR2, GAD1, PMS2P6, TPSB2, MYRF, UBE2V2P3, PSEN2, DUX4, IL3RA, MIR124-1HG, CYSLTR2, DAPK2, SNCG, SSX2B, DUX4L2,
PGGHG, DLGAP4, CLDN5, NOTCH4, PRKCA, PTGER3, ATF5, ABO, AGER, PLEK2, DSPP, CD209, USP7, IGH, VPS9D1, MMP25, SVEP1, INTS1, GRK6, LOC441259, PCDH1, ERG28, GJB1, LAMA2, SELENBP1,
ALPP, CACNG5, ZFPL1, TNNC1, MIR124-1, GPC1, NPY2R, CGB8, RET, WFDC8, PSMD4, SSX2, PBX2, HOXA3, MEP1B, LILRA4, CCL27, TBX1, RNF5, HTR1E, CYP2W1, SNCA, NR2E3, NF2, KCNJ8,
GNL1, CGB5, ZNF688, ZER1, ACTL7B, LAMA4, MAP1A, SBNO2, VGF, ABR, KCNJ5, DUX4L5, TBXA2R, SOX2, MED27, MYF6, ARSD, ESPN, LOC254896, SEPT5-GP1BB, IGF1, BIRC7, MASP1, HLA-DOA, NRG1,
DCTN1, RAB3IL1, DXO, IGF2-AS, APBB2, RHCG, AAK1, CD300A, HAB1, PYY, DRD1, GBX2, VIPR2, ZDHHC11B, NCAM1, INSL5, DNAH9, TRIM29, TNXB, DLG4, MAG, CDHR5, DCN, CLTA, ABCB6,
SLC6A11, EPB41L1, EPN2-IT1, SLC22A6, ITGA2B, ENDOD1, NSG1, SSX3, TTC39A, TUBGCP2, FLT3LG, STMN2, IGHD, RAB40B, ALPG, KCND3, SLC26A1, TNFRSF10C, PMS2P1
